# BRD-K56515112_6alpha-methyl-11beta-hydroxyprogesterone_VCAP_24.0_h_10.0_um

Organism: Homo sapiens
Source: Harmonizome dataset LINCS L1000 CMAP Signatures of Differentially Expressed Genes for Small Molecules
Set type: small molecule perturbation
Association: gene-small molecule associations by differential expression of gene following small molecule perturbation
Measurement: gene expression by L1000 assay

Increased expression (19):
- 1060P11.3
- CA1 (carbonic anhydrase 1)
- CPE (carboxypeptidase E)
- CYP1B1 (cytochrome P450 family 1 subfamily B member 1)
- GLRX (glutaredoxin)
- GPER1 (G protein-coupled estrogen receptor 1)
- HBD (hemoglobin subunit delta)
- HOMER2 (homer scaffold protein 2)
- IGLL1 (immunoglobulin lambda like polypeptide 1)
- INSIG1 (insulin induced gene 1)
- KLK11 (kallikrein related peptidase 11)
- MSMB (microseminoprotein beta)
- MSMO1 (methylsterol monooxygenase 1)
- NSDHL (NAD(P) dependent 3-beta-hydroxysteroid dehydrogenase NSDHL)
- OSBPL10 (oxysterol binding protein like 10)
- PDCD4 (programmed cell death 4)
- PHLDA2 (pleckstrin homology like domain family A member 2)
- SERPINA3 (serpin family A member 3)
- TPM1 (tropomyosin 1)

Decreased expression (25):
- HMMR (hyaluronan mediated motility receptor)
- CENPA (centromere protein A)
- OXCT1 (3-oxoacid CoA-transferase 1)
- H4C3 (H4 clustered histone 3)
- MELK (maternal embryonic leucine zipper kinase)
- PDGFRA (platelet derived growth factor receptor alpha)
- CCNB2 (cyclin B2)
- CENPE (centromere protein E)
- CEP55 (centrosomal protein 55)
- BRCA1 (BRCA1 DNA repair associated)
- CENPF (centromere protein F)
- PBK (PDZ binding kinase)
- KIF20A (kinesin family member 20A)
- PLK2 (polo like kinase 2)
- CDK1 (cyclin dependent kinase 1)
- EZH2 (enhancer of zeste 2 polycomb repressive complex 2 subunit)
- CCNA2 (cyclin A2)
- DLGAP5 (DLG associated protein 5)
- UBE2C (ubiquitin conjugating enzyme E2 C)
- KRT7 (keratin 7)
- CASK (calcium/calmodulin dependent serine protein kinase)
- KIF2C (kinesin family member 2C)
- MLF1 (myeloid leukemia factor 1)
- ASPM (assembly factor for spindle microtubules)
- BCHE (butyrylcholinesterase)
